CPC009 VCAP 6H-BRD-A98444709-10.0
Homo sapiens, Enrichr library LINCS L1000 Chem Pert

Set type: genes differentially expressed after treatment with a drug or compound
Resource: https://clue.io/

Up-regulated or higher (47):
- ABCD3 (ATP binding cassette subfamily D member 3)
- ADSL (adenylosuccinate lyase)
- AMDHD2 (amidohydrolase domain containing 2)
- APOOL (apolipoprotein O like)
- AURKA (aurora kinase A)
- BEST2 (bestrophin 2)
- C1orf116 (chromosome 1 open reading frame 116)
- CCND2 (cyclin D2)
- CDC40 (cell division cycle 40)
- CDH17 (cadherin 17)
- CEP104 (centrosomal protein 104)
- CHMP6 (charged multivesicular body protein 6)
- CLTB (clathrin light chain B)
- COPZ2 (coat protein complex I subunit zeta 2)
- DBH (dopamine beta-hydroxylase)
- DYRK2 (dual specificity tyrosine phosphorylation regulated kinase 2)
- EI24 (EI24 autophagy associated transmembrane protein)
- EPS8 (EGFR pathway substrate 8, signaling adaptor)
- GHR (growth hormone receptor)
- GYPA (glycophorin A (MNS blood group))
- H2BC4 (H2B clustered histone 4)
- HLA-DMA (major histocompatibility complex, class II, DM alpha)
- IL16 (interleukin 16)
- INKA2 (inka box actin regulator 2)
- MAP3K4 (mitogen-activated protein kinase kinase kinase 4)
- NFIB (nuclear factor I B)
- NOTCH1 (notch receptor 1)
- NPBWR2 (neuropeptides B and W receptor 2)
- NR0B1 (nuclear receptor subfamily 0 group B member 1)
- OCM2 (oncomodulin 2)
- ODR4 (odr-4 GPCR localization factor homolog)
- OLFM1 (olfactomedin 1)
- P4HA2 (prolyl 4-hydroxylase subunit alpha 2)
- PPP2R5D (protein phosphatase 2 regulatory subunit B'delta)
- RAD50 (RAD50 double strand break repair protein)
- RASA1 (RAS p21 protein activator 1)
- SMYD3 (SET and MYND domain containing 3)
- SZRD1 (SUZ RNA binding domain containing 1)
- TAF1A (TATA-box binding protein associated factor, RNA polymerase I subunit A)
- TEDC2 (tubulin epsilon and delta complex 2)
- WASHC3 (WASH complex subunit 3)
- ZNF783 (zinc finger protein 783)
- ZNF79 (zinc finger protein 79)
- ZNHIT2 (zinc finger HIT-type containing 2)
- ZNHIT6 (zinc finger HIT-type containing 6)
- ZWINT (ZW10 interacting kinetochore protein)
- ZXDB (zinc finger X-linked duplicated B)

Down-regulated or lower (65):
DPP6, IGLV6-57, CALU, CACNA1I, PLEKHH3, TRAPPC6A, MTCL1, ULK2, NR5A2, NPR2, CFAP410, ASF1B, HBB, OGT, CLEC7A, PTPRJ, ASXL2, BGN, ATP2A3, EBAG9, ADCY2, ATF7IP, IL21R, AP3D1, GPR161,
BMP7, ABHD4, ATP5MJ, PCM1, CRBN, ARHGAP33, NRP1, ARL2BP, FKBP1A, FBXO11, CCL5, CD81, ZNF451, EIF5A, AKR1C1, CLN3, NUP133, CCHCR1, CDKN2D, ATOX1, GINS1, CASP2, ADAMTS7, HOXA11, B4GALT7,
GJD2, USP14, ABCE1, DNM2, EPS8L2, CD209, SMNDC1, PROS1, FAM184A, HLA-DRA, AKT1, PDE4DIP, AMIGO2, ANKRD12, AHNAK
